Set: Cloxacillin
Species: Homo sapiens
Database: Enrichr library LINCS L1000 Chem Pert Consensus Sigs
Set type: genes differentially expressed after treatment with a drug or compound
Resource: https://maayanlab.cloud/sigcom-lincs/#/Download

Up-regulated or higher (247):
PJA2, UCHL5, PDE4B, GTF2A2, TMPRSS11E, UPK1B, CCDC86, CCNG1, PSMA1, RCN2, AP1S1, CAP2, SERPINF1, UQCRC2, CLCA4, ACTG2, DUSP2, BAG2, PDP1, SRSF10, RBM3, PRKCH, ESRP1, SCP2, TOMM22,
CITED2, ENPP1, AP1S2, TAF9B, SLC35F2, LAPTM5, ZNF207, ARL4C, PITPNC1, HMGN1, SRRM1, ADH5, SPRR3, ESR1, ARL6IP5, REV3L, FHL2, NR4A2, SDHD, HMG20B, WEE1, WDR1, SMC1A, RPF1, ITPKB,
MPC2, LPXN, HNRNPL, SYT1, RFK, ASCL1, GUCY1A1, ZBTB1, ELOC, ANXA5, NBN, DNAJA2, UBE2G2, MBP, LCP1, BTBD1, BTG3, R3HDM4, RGCC, ADIRF, DAZAP2, FDX1, EIF5A, DUSP1, PTP4A1,
IDH3A, RAB5C, SCG2, STK26, HTR2B, GPR37, HNRNPD, APOA2, SNRPE, CCT8, CD58, GLDC, CAMK2N1, SMU1, EEF1E1, COBL, YME1L1, SLC25A5, SRSF1, SYNJ2, AGO2, OSTF1, CD200, RC3H2, CCT2,
F2RL1, IARS2, PPP1R14B, PRDX6, LSM3, ANXA1, RRAGD, WDR26, AASDHPPT, NRN1, OSR2, PDCD10, NMD3, DHRS2, ADAM28, RBP4, HNRNPK, MATN2, COX7B, KIT, RDX, ALDH4A1, EIF2S3, B3GNT2, KRT19,
ATP5MG, NCAPD3, MNAT1, GSTA1, TUBB, TFDP1, KIF5C, GUCY1B1, CBX6, ATF3, FABP4, MUC16, PRKAR2B, KRT13, ALB, NCK1, HPGD, RAP2B, SPON2, MYCBP, RAD23B, SET, NOL11, DFFB, TUBB2A,
CDK9, MYC, EAPP, NLRP2, TMEM158, CYREN, DLK1, MAGEA3, CORO1A, NR2F6, CAPZA2, NRCAM, AKIRIN1, RAB9A, ANXA6, ROCK1, CORO1C, ISOC1, ETS1, ETV1, FKBP5, LSM8, RNFT1, ALDH1A2, CAPRIN1,
AZIN1, LSP1, HOXB7, PFDN4, COPS2, PLP1, MAGEA12, CNIH4, GSTZ1, MMP10, ADGRG6, CD40, TPBG, RBP1, RDH14, PEG3, DDX3X, CGA, ENOPH1, SSBP1, PNMA1, CAPZB, SPON1, HPRT1, ACTB,
PTS, RAD51C, C1QBP, RBBP4, RIOK3, FLI1, ARPC1A, PRDX2, VAPB, ADAM10, DLD, MAMLD1, ETFA, ME2, TFPI2, ZNF277, TATDN2, GLIPR1, SLC5A6, HHEX, FOXG1, PLAC8, TGIF1, MCOLN1, RMDN1,
PUDP, SMS, SFPQ, LRRC1, SNX7, EGR1, TOB1, VAMP8, SOX2, MAGEA6, SELE, COPS7A, ATP5F1C, CASP2, CPE, FABP5, RHOBTB3, ZNF652, RHOF, CD69, PNO1, GNAS

Down-regulated or lower (248):
PLBD1, XBP1, CEMIP2, RTN1, GAS6, LEF1, PCGF2, SOD2, SEMA3C, SLC39A14, SOCS1, CCL19, CKM, MINK1, IGFBP5, PLOD2, CYP51A1, MT1HL1, AQP9, UCHL1, KCNJ2, LIN37, KCTD12, KLK5, BASP1,
RCAN2, DCN, HMGCS1, CAPN2, MT1F, PFKM, LCN2, PLAGL2, S100A8, GALNT6, MT1H, G6PD, CCL21, TRIM2, SERPINH1, MMP1, LGR5, BAG3, KRT81, DDIT4, IFITM1, SCML1, TNNC2, TMEM41B, PDGFRA,
CCL20, PTPRA, EML3, CHI3L1, AAMDC, RBCK1, C1S, MMP9, FBLN1, ENG, AMACR, FTH1, HERPUD1, CRIP1, NUPR1, FCN1, IFRD1, CTDSPL, ERLIN1, RACGAP1, RBPJ, TGFB1, TRAPPC3, AQP3, CHAC1,
AGTR1, ANOS1, MSMO1, FXYD5, NR3C1, SPRED2, TSPAN8, GOLM1, HOPX, KLF7, CA12, FPR1, GRIA2, VEGFA, SPOCK2, COL1A2, TMEM39A, NKG7, CACNA1D, SYNM, HSPA2, S100A6, IGFBP6, SYBU, TPM2,
PI3, S100A9, TSN, SERPINB7, LYZ, MT1E, COX7A1, COL3A1, PLAUR, PDGFD, POF1B, PIP, CD79A, FHIT, KLHDC2, SCD, KCNQ1, GZMA, VNN2, POU2AF1, ACSL1, DYSF, RERE, LGALS4, RIN2,
PCDH9, COXFA4L2, AMMECR1, PHF20, HEPH, TMEM176A, NDRG1, ALDH3A1, ECM1, CXCL12, FKBP9, CFB, LGALS3BP, SLC30A1, PDZK1IP1, HDLBP, TNFRSF10B, VOPP1, PIM1, GALNT7, ELOVL4, F5, KDM5D, CAMSAP2, IPO13,
PCNA, ATOX1, TNNT1, SERPINE2, CYP1B1, KRT14, TBCD, IFI30, COL6A3, CDH17, MT1X, CLCA2, CBLB, TEAD4, ITGAV, DHCR24, VDR, CYBRD1, S100A12, INHBA, MZB1, NSFL1C, ITGBL1, FLG, MYL2,
TBC1D31, SETBP1, MKKS, PYROXD1, LEPR, TMX4, GALNT3, VLDLR, SOX9, CLEC3B, PLXND1, ZNF432, ALOX5, PELI2, PLXNC1, CLIC5, ADIPOR2, GSTP1, LIMCH1, MAP7D1, GALNT10, EIF1AY, CANT1, IL32, VEGFC,
DDX3Y, TMCC1, RABAC1, RRBP1, STC2, CDC25B, KCNE4, COL5A2, SLC12A8, CTNND1, SCGB2A2, NMT2, RABEP2, DSP, TNFRSF25, MYH2, OGFOD3, MT1G, OPTN, SLC4A4, NUCB1, TIMP2, TBCB, PLCB4, VIM,
HSPA6, ACAT2, SPARC, JCHAIN, PAFAH1B1, MARCKS, TUBA4A, SIX2, DACH1, SH3BP4, TIMP3, CCL5, NEFM, JUP, CFTR, CEMIP, CERS6, BMP2, SULT1C2, REG1A, AZGP1, DRAM1, CRISPLD2
